# Increased resistance to drug in AsPC-1, Niraparib 10 μmol/L

Organism: Homo sapiens
Source: BioGRID ORCS
Library: RxG library (CRISPRn, knockout, Cas9)
Format: Pool, positive selection
Genes scored: 996
Analysis: MaGeCK
Hit criterion: Score.3 (FDR) < 0.1
Study: Thummuri D (2022), PMID 34667112

KO of the hit gene results in increased resistance to drug

Hits (1):
- PARP1 (poly(ADP-ribose) polymerase 1): MaGeCK Score 9.88e-10

Cells: AsPC-1 (Pancreatic Adenocarcinoma Cell Line)
Setup: Drug Exposure, 16 Days, Niraparib 10 μmol/L
Phenotype: response to chemicals
